Organism: Mus musculus
Source: Enrichr library TF Perturbations Followed by Expression
Set type: genes differentially expressed after knockdown, knockout, mutation or overexpression of the named gene
Resource: http://www.ncbi.nlm.nih.gov/geo/

Up-regulated or higher (191):
Pltp Rps26 Dync1h1 Atf4 Dhx30 Rps28 Tfcp2l1 Tcof1 Hck Prdx1 Pabpc1 Tubb2a Tuba1b Rps3 Ctsd Nr0b1 Vars1 Rpl27a Rpl36 Ldhb Pold2 Ubtf Ndufb5 Rps27a Klf4
Slc2a3 Rps4x Lars1 Rps24 Gsta4 Psmd3 Ppdpf Polr2a Rpl41 Sfmbt2 Fbxo15 Ctsa Alpl Apoe Parp1 Pdgfa Gsk3a Acvr2b Rpl6 Ptges3 Sf3b2 Srrt Sprr1b Shkbp1 Itch
Rplp0 H3c3 Polr2k Spns1 Rps19 Brd4 Tbx3 Rpl37 Fn1 Eif3g Abcf1 Trim28 Thrsp Uqcr10 Rpl3 Npm3 Apoc1 Tuba1c Kif22 Yes1 Tfap2c Trh Ifitm2 Smarcc1 Rpl13
Klf9 Napsa Anapc5 Ap3d1 Hsp90aa1 Rps12 Cox6a1 Dpp7 Las1l Nucleolin Asns Laptm5 Adprh Rack1 Ppia Rpl5 Elp3 Dtx1 Fkbp8 Rpl23a Nop56 Cisd1 Pck2 Gjb3 Taf10
Chd4 Rps7 Tcl1 Tpt1 Kat2b Guca2b Rpl10 Rps10 Hsp90ab1 Grn Pald1 Vps28 Bri3 Rpl19 Psmd1 Gapdh Strn4 Tle3 Ago2 Rplp1 Huwe1 Fabp3 Rabggtb Mybl2 Pold1
Mcm5 Rps2 Mrpl52 Dctn1 Rpl7a Sqstm1 Rpl8 Uhrf1 Scamp3 Rpl37a Rpl34 Cox7c H2az2 Socs2 Rps23 H3c11 Snhg1 Hdgf Cdc5l Uqcrc1 MT2A Ndufv1 Rps6 Ndufb7 Mov10
Eef1a1 Ndufa7 Chaf1a Top2a Ewsr1 Slc29a1 Syngr1 Klf2 S100a13 Ybx1 Cox7b Cst9 Hat1 Ddb1 Hspa8 Cnot1 Ckb Klf10 H2ac6 Glmp Polr2f Sod1 H1f10 Rpl10a Tnip1
Dnph1 Calm2 Pmel Myo10 Rab5a Rpl14 Pttg1 Tkt Igf2bp2 Chchd10 Eef2 Slc25a39 Ubb Prkcsh Sec16a Rpl28

Down-regulated or lower (366):
Abce1, Acta2, Actb, Actg1, Actg2, Actn1, Actr2, Actr3, Adh5, ADSS, Akr1a1, Ankrd10, Ankzf1, Anp32b, Anxa1, Anxa2, Anxa3, Anxa5, Ap2m1, App, Arf1, Arfgap2, Arl2bp, Arpc3, Asah1,
Atox1, Atp1b3, Atp5f1c, Atp5if1, Atp5mk, Atp5po, Atp6v0d1, Atp6v0e, Atp6v0e2, Atp6v1e1, Atp6v1g1, Atxn10, Banf1, Basp1, Bax, Bcap31, Bcl6b, Bex1, Bex4, Birc5, Blmh, Bmp4, Bsg, Btf3, Btg2,
Bud31, Bzw1, Calm1, Capn2, Capza1, Capzb, Casp3, Ccn2, Ccne1, Cct3, Cct4, Cd151, Cd24a, Cd9, Cdc42, Cdc42se1, Cdk2ap1, Cdk4, Cdkn1c, Cfdp1, Cited2, Ckap2, Cks1b, Clic1, Clns1a,
Clta, Cnbp, Cog6, Col4a1, Commd6, Cops3, Coro1c, Cox5b, Cox7a2, Cript, Csrp2, Cstb, Ctnna1, Ctsl, Cyb5a, Dcaf13, Dctn3, Ddx5, Dhx16, Dmtn, Dppa4, Dpy30, Dscaml1, Dstn, Dtymk,
Dynll1, Eed, Ei24, Eif2s1, Eif3c, Eif3m, Eif4a1, Eif4a2, Eif4a3, Elovl5, Emc8, Emp1, Erh, Esd, Etf1, Exosc7, F11r, Fkbp4, Flnb, Frg1, Fth1, G3bp2, Gbx2, Get3, Glrx3,
Glud1, Glul, Gnai3, Gnas, Gnb1, Gng5, Golm1, Gspt1, Gtf2e2, Gtpbp4, H2ax, H3f3a, H3f3b, Hbegf, Higd2a, Hint1, Hmga2, Hmgn1, Hnrnpa2b1, Hnrnpd, Hnrnpl, Hspa5, Hspd1, Hspe1, Hsph1,
Id1, Id2, Igf2, Ipo5, Itgb1, Itm2b, Jagn1, Jpt1, Jund, Kdm3a, Klf5, Kpna2, Kpnb1, Krt18, Krt8, Laptm4a, Ldha, Dld, Lgals1, Lrrc59, Lsm3, Lsm4, Lsm7, Luc7l3, Mad2l1,
Mapk6, Marchf5, Marcksl1, Mcl1, Mcm4, Mdh2, Mdm2, Mest, Mfge8, Micos10, Morf4l1, Morf4l2, Mprip, Mrpl18, Mrpl35, Mrpl39, Ms4a1, Myadm, Myl12a, Myl12b, Nae1, Ndfip1, Ndufa8, Ndufa9, Ndufb8,
Ndufv2, Nedd8, Nhp2, Nip7, Noct, Nomo1, Nop10, Npm1, NR1I4, Nup107, Nup88, Nutf2, Ogfr, Id3, Orc6, Pa2g4, Pawr, Pcbp1, Pcna, Pcolce, Pdhb, Peg3, Perp, Pgls, Phb2,
Phlda3, Pkm, Plin2, Plk2, Plp2, Pno1, Pnp, Polr1h, Polr2d, Polr2g, Pomp, Pou5f1, Ppib, Ppid, Ppp1cc, Ppp1r18, Ppp2r1b, Prdx6, Prmt1, Prnp, Prpf38a, Psat1, Psma2, Psma3, Psma4,
Psma5, Psma6, Psma7, Psmb2, Psmb5, Psmb6, Psmc6, Psmd14, Psmd7, Psmd8, Psph, Ptma, Ptp4a1, Pmp22, Qdpr, Rab7, Rac1, Ran, Ranbp1, Rbbp4, Rbbp7, Rbm3, Rbm8a, Rcn2, Rhob,
Rmnd5a, Rnf181, Rnps1, Rpa1, Rpl13a, RPS4XP3, Rraga, Rrm2, Rsl24d1, S100a10, S100a11, S100a6, Sarnp, Sat1, Sdhd, Sec13, Sec61g, Senp3, Septin7, Serpinh1, Set, Sf3b6, Sfr1, Sgip1, Sidt2,
Sinhcaf, Skap2, Slc25a4, Slc2a1, Slc4a7, Snrpd3, Snrpe, Snrpg, Snu13, Sox11, Sox2, Sparc, Spats2, Srp14, Srsf3, Ssr2, Ssr3, St13, Stip1, Suclg1, Sugt1, Sumo1, Swi5, Tagln, Tcea1,
Tceal9, Tcf15, Tdg, Tgif1, Timm17a, Timm23, Tm9sf2, Tmed2, Tmod3, Tmsb10, Tmsb4x, Tomm20, Tomm5, Top1, Tpm4, Tsc22d1, Tuba1a, Txnrd1, Uba2, Ube2n, Ubqln1, Ubr7, Unc50, Uqcrb, Uqcrh,
Utp4, Vamp8, Vapa, Vbp1, Vmp1, Vps29, Vps35, Wls, Xpo7, Ybx3, Ywhah, Ywhaq, Ywhaz, Zfp42, Zmat3, Zranb2

Set: SRF KD MOUSE GSE1948 CREEDSID GENE 1156
Study: GSE1948
